BRD-K27169919_ethyl {[4-(4-fluorophenyl)-6-(trifluoromethyl)-2-pyrimidinyl]sulfonyl}acetate_A375_6.0_h_10.0_um
Homo sapiens, Harmonizome dataset LINCS L1000 CMAP Signatures of Differentially Expressed Genes for Small Molecules

Set type: small molecule perturbation
Association: gene-small molecule associations by differential expression of gene following small molecule perturbation
Measurement: gene expression by L1000 assay

Increased expression (43):
SFN, SPRR2B, 1060P11.3, PELI1, HSPB8, JMJD6, GPM6B, PMAIP1, HMOX1, HECA, JUNB, NR4A1, ATF3, RHOB, GEM, IL6, DUSP5, EGR1, DUSP2, PFKFB3, HSPB1, XBP1, HSPA2, DCN, ADM,
CHAC1, DNAJB1, RUBCNL, FOSB, UGDH, NR4A2, DUSP1, FOS, DSP, BTG2, JUN, IER5, PAPSS2, HSPA6, LUM, GADD45A, BAG3, EGR3

Decreased expression (20):
HLA-DRA, CADPS2, TARBP1, NFIB, FLRT2, SPARC, ACTN1, CDCA4, GPC4, SRPX, CYP4B1, ISOC1, GLIPR1, HHEX, CD59, FABP4, CD74, CXCL10, MAGEA3, IFI44L
